Gene set: CRCGN014_HEPG2_24H:O14
Species: Homo sapiens
Database: Harmonizome dataset Carcinogenome Chemical Perturbation Carcinogenicity Signatures
Description: sulfafurazole 40.0 um perturbation at 24 h in HEPG2 (Carcinogenome)
Set type: small molecule perturbation
Association: gene-small molecule perturbation associations by differential expression of gene following small molecule perturbation
Measurement: gene expression by L1000 assay

Increased expression (19):
- CHN1 (chimerin 1)
- HERC6 (HECT and RLD domain containing E3 ubiquitin protein ligase family member 6)
- P4HTM (prolyl 4-hydroxylase, transmembrane)
- NOSIP (nitric oxide synthase interacting protein)
- EPHB2 (EPH receptor B2)
- AMDHD2 (amidohydrolase domain containing 2)
- CARMIL1 (capping protein regulator and myosin 1 linker 1)
- MAP7 (microtubule associated protein 7)
- CCL2 (C-C motif chemokine ligand 2)
- RRS1 (regulator of ribosome synthesis 1)
- KIFBP (kinesin family binding protein)
- FZD7 (frizzled class receptor 7)
- PRR15L (proline rich 15 like)
- JADE2 (jade family PHD finger 2)
- PPP2R5E (protein phosphatase 2 regulatory subunit B'epsilon)
- PLSCR3 (phospholipid scramblase 3)
- HLA-DRA (major histocompatibility complex, class II, DR alpha)
- CORO1A (coronin 1A)
- GPER1 (G protein-coupled estrogen receptor 1)

Decreased expression (18):
IARS2, GOLT1B, THAP11, ARID5B, CDC20, HSD17B11, ST6GALNAC2, OXSR1, ZNF586, FGFR4, GNAS, TLR4, DDX3Y, MTA1, FBXL12, LSM5, SYNGAP1, RECQL
